Organism: Homo sapiens
Source: Enrichr library LINCS L1000 Chem Pert
Set type: genes differentially expressed after treatment with a drug or compound
Resource: https://clue.io/

Up-regulated or higher (74):
CDC42, CHI3L1, EGR1, RHOV, SLC25A36, MMP7, HBD, TBPL1, PHLDA2, MAMLD1, IER3, GSPT2, MMP10, PPFIBP1, FST, TNFSF10, ICAM1, MFAP5, FLRT2, CDK5R1, MAP3K4, CDH3, CFH, TIMP1, ESR1,
MT1E, COMP, SSBP2, STK17A, EGR2, CYP1B1, SAMD9, MFAP2, CEBPZ, PTGDS, RBP1, ALDH1A3, ENDOD1, IFITM1, LEF1, KLK10, IFI16, RPL39L, LGALS8, TFPI, IFI27, WASL, SERPINE2, IGFBP6, DUSP6,
STXBP1, MX1, CFI, PTHLH, SELENBP1, SERPINA3, ARPC1B, SPTLC2, CDC42EP3, AKAP12, PLAT, IGFBP4, CXCL14, CCL19, PNMA8A, SPTBN1, APOD, ATP1B1, MT1M, IGF1, IGF1R, TGM2, NELL2, TFPI2

Down-regulated or lower (40):
C6orf62, CCL5, CD44, CDKN1B, CEBPA, CHMP4A, CSF3R, CYB5A, DHRS2, DLK1, ERBB2, FABP7, FGFR3, FGFR4, GATA3, GPM6A, HBB, HCAR3, HMOX1, HOMER3, ID1, KIF20A, LYST, MAGEA3, MARCKS,
MRPS16, MYCL, NIPSNAP1, NKG7, NT5DC2, PAPSS2, PLK2, RAB32, RBCK1, RND3, S100P, SCD, SQLE, TMEM14B, TMSB15A

Gene set: LJP007 HEPG2 24H-DCC-2036-0.12
